Set: Crebbp Clones U2932 Dlbcl GSE89879 1
Species: Homo sapiens
Database: Enrichr library RNAseq Automatic GEO Signatures Human
Study: GSE89879
Set type: genes differentially expressed between conditions of a GEO RNA-seq study

Up-regulated or higher (250):
ABHD10, AC013461.1, ADH4, AK3, ALDH1L2, ANKHD1-EIF4EBP3, ANXA4, AP000275.65, AP002962.1, ARHGAP18, ARHGEF11, ARLN, AS3MT, ASB3, ASH2LP1, ASTL, ATP11A, AVIL, B4GALT4, BEND6, BEX2, BIVM, BIVM-ERCC5, CACHD1, CCDC152,
CCDC82, CENPK, CFAP54, CHD8, CMTM4, COBL, COG6, CPAP, CPNE2, CPQ, CRLF1, CRYBG3, CTSO, CUBN, CYBRD1, DBNDD2, DCDC1, DGKH, DLEU1, DMD, DNAJB7, DNAJC24, DPY19L2P1, DSG2, DTX3,
DUSP16, DYNLT1, EAF1, EHHADH, ELOVL2, ELOVL4, ELOVL6, ELOVL7, EPG5, EPHX1, ERP44, EXD2, EXOG, F11R, FAM171B, FAM187A, FAM234B, FHDC1, FNBP1P1, FOXJ2, FSIP2, FST, GALNT11, GASK1B, GNL3,
GPALPP1, GPM6B, GTF2H2B, H2BC21, HACD2, HDHD2, HEATR5B, HEATR6, HEPACAM2, HHAT, HOMEZ, HOXA5, HOXC6, HPSE, HSPA4L, HYKK, ICA1L, ID4, IGHV1-69-2, IGKV5-2, IL6R, ITGA6, ITGAV, KCNH3, KCTD3,
KHK, KIAA0586, KIF5C, KLHL3, LACTB2, LARGE2, LIMA1, LINC02210, LL0XNC01-116E7.1, LNX2, LRP11, LRRN4CL, LXN, LYST, MAB21L3, MAGEF1, MAK16, MAP1B, MAP2, MAP7, MAP9, MGLL, MGST2, MICALL2, MICOS10-NBL1,
MOCOS, MPHOSPH8, MSANTD4, MSI2, MT-ATP6, MT-ATP8, MT-ND1, MT-ND2, MT-ND4L, MTMR9, MVB12B, MYRFL, NAALADL1, NAV1, NAV3, NCEH1, NEK10, NKX3-1, NOP9, NOVA1, NR4A1, PAK6, PBX3, PCDHGC5, PCM1,
PCYOX1L, PEX1, PHB1P6, PHLDB2, PIBF1, PIK3C2A, PKIA, PLA2G4B, PLCXD2, PLEKHA7, PLPP6, POFUT3, POGLUT2, POLR2J2, PON2, PROSER1, PRR15, PYGL, RAB19, RAB3GAP2, RASA1, REC8, RGL1, RHOBTB3, RP11-119H12.4,
RP11-153M7.3, RP11-15H20.8, RP11-26J3.4, RP11-294C11.5, RP11-327P2.7, RP11-438J1.1, RPL36A-HNRNPH2, RTL8C, S100A11, SATB2, SCD5, SCRN1, SDK1, SEC23B, SETBP1, SHISA4, SLC25A37, SLC27A2, SLC49A3, SLC4A11, SLC7A8, SLC9A5, SMIM10, SMIM3, SNAPC3,
SNTB1, SNX13, SPECC1L, SPIN3, SPINT1, SUSD1, SUSD2, SYNJ2BP, SYT12, SYT13, TAPT1, TBC1D8B, TCEAL1, TCEAL3, TCEAL4, TEX22, THEM5, TMEM178B, TMEM98, TNKS, TPTEP1, TRPC1, TSACC, TSPAN12, TTLL7,
TUT7, TVP23C-CDRT4, ULBP1, UMPS, UPP1, USP53, UTP14C, VILL, VWDE, ZC3H13, ZMYM2, ZNF100, ZNF17, ZNF189, ZNF33B, ZNF396, ZNF493, ZNF507, ZNF708, ZNF774, ZNF815P, ZNF876P, ZNF91, ZNG1A, ZNG1C

Down-regulated or lower (250):
DUSP5, CIITA, AURKAIP1, NUS1P1, TEDC1, ELP5, LDLRAP1, BAX, GRK2, BLNK, NUBP2, OIP5, PPP4C, KCNN4, LIX1L, RASA4, KIF21B, RASA4DP, CENPM, APH1A, IGFLR1, CAMK2D, SCRIB, DBP, USP5,
PELP1, SHC1, RNH1, FLI1, PLEKHG2, PTRHD1, ROMO1, PRMT2IP, RPS28P7, NAA10, DTNBP1, TMEM258, MIIP, NAPSA, MZT2A, MTMR14, ALKBH7, ZNF668, AQP11, CXXC5, IL16, CYBA, C2orf81, CD52, RAC2,
IKZF1, CYC1, CLEC17A, CDT1, WWP2, MSN, TVP23A, CITED2, BTN2A2, DNAJC28, AKNA, DDX41, TRAPPC2L, IFNAR2, CYFIP2, RHOF, MLST8, SLC66A2, OSR2, TLE3, PFN1, RRP1, PKMYT1, C8orf82, MZT2B,
TMC8, LAX1, AKR7A2, C1orf122, HLA-DRB1, IRX5, HCFC1R1, SPN, LHFPL2, SYS1, HLA-DPB1, MEF2D, CTDSP1, CAMTA1, CD74, SIT1, GALE, TGFBR2, PDIA4, HLA-DMA, AC105052.1, HAVCR2, BOP1, C11orf24, TNRC18,
SCAND1, HIVEP3, MCRS1, RPL8, HLA-DPA1, HLA-DQB1, POLE, VPS28, BLVRB, CXXC1, HLA-DRB6, ANGPTL6, TPP1, AAAS, PPP1R14B, MRPS24, DIP2A, AC006449.1, RPUSD1, HLA-DQA1, TAF6L, SYS1-DBNDD2, ELOB, ENC1, RGL2,
ZNF628, HNRNPLP2, CHI3L2, SPRYD3, SLC7A5P1, NAA60, AC006449.2, ACD, CREBBP, TCEA2, PPDPF, HLA-DRB3, TATDN2, GPX1, TBC1D10C, LHPP, GFUS, ATXN7L3, PHACTR1, LCK, ADRM1, AL021546.6, CD19, PPP1R9B, P2RY10,
LMO4, MAD2L2, C11orf68, RP11-692N5.2, STAT2, CYTH4, JDP2, TMSB4X, PLEC, NUTF2, TSPO, LIME1, SLC17A9, PDLIM7, HLA-DMB, EXOSC4, NIT1, ERGIC1, APRT, TONSL, IL2RG, MZB1, MARCHF9, POLD1, NXT1,
PUF60, BAG6, ADISSP, DDAH2, HLA-DQA2, SNX20, ATP6V0C, CHST7, LPAR5, AURKB, CPSF1, RARA, MAZ, MFN2, PEMT, KIAA2013, ZNF781, NCAPD2, DDX54, TSR3, TOX2, GRN, PTK2B, PLEKHH3, CCDC85B,
KDM2B, EEF1D, BCKDK, SMIM20, SSR4, DOK3, PRX, TECRP1, NUDT1, TUBB, DTYMK, AC004057.1, IMP3, ATP13A2, RNF166, C4B, BCKDHA, MAPK3, GET4, PSRC1, NBL1, TRAK1, HLA-DOA, RASA4B, TMPRSS9,
ADA2, RP4-583P15.15, MAP2K3, SLC15A4, TRAPPC2, ACP5, LIMD2, HLA-E, ADRB2, MMAB, SNX8, EMD, HLA-DRB4, HLA-DRA, SPAG4, S1PR1, TSNARE1, INPP5D, TRAPPC5, ICOSLG, KCNAB2, GM2A, QPRT, PIEZO1, SLC7A6OS
